SLC33A1
Homo sapiens, CM4AI KOLF21J CRISPRi Gene Perturbation Atlas, Harmonizome

Up-regulated genes (221):
LMOD2 ULBP3 UBA7 ALDH3A1 FER1L6 TMEM45B MPG TAF7L CYP2A6 C2CD4D PIWIL1 EREG POU4F3 PLAAT2 LRRC38 MAEL FOSB OR10A2 DAD1 LOC124906010 ZNF98 OR14J1 TMEM225B F5 ACKR3
FGFRL1 P2RY13 LITAFD ATP8B4 ASB9 GSTT4 C11orf16 DBX2 ANGPTL6 TINAG TBCC CXCL1 DSC1 PIWIL3 OR2A1 ARHGAP36 OSBPL2 ADTRP SPMIP10 SPATA31H1 NXPH3 HAPSTR2 STYXL2 FAIM2 FMO3
TUBA3D CLEC2D NOX1 TAC3 ITGAL CGB2 SF3B2 TMEM158 FOLR2 CCDC166 ANGPTL3 ADRB1 TDRD1 PNPLA1 IL36R ICAM2 SIRPB1 CD83 RHAG MYOG ZXDC CALCA CTXND1 ITGB2 PRDM13
TLDC2 MAPK11 TRPV6 PDCD1 PLEK2 SPRN FAM240A RASAL3 HLA-G GATAD1 LOC124902694 PIK3R2 CYP4B1 UCN HTR1B NOP58 DPY30 CCR4 LOC102724877 TBPL2 RNASE9 SOSTDC1 CCDC27 TIMM17A GUCA1C
FTL UBIAD1 ZMYND12 GPX8 IMPG1 CXCR5 SIGMAR1 ITGAX KCNK2 GNAT3 PON1 TRIM77 TNFRSF19 TBXT ETV7 ASIC3 ALPK2 PDE7B TRIM59 ANKK1 CH25H SAMD5 TCF23 ASZ1 DEFB124
PRDM16 PPP3CC WDR87 GABPB2 APOBEC3H CST11 FLI1 SSTR2 PCDHGA11 SLC9A3 CACNG1 MPV17L TMPRSS5 AKR1B15 CFAP73 RAB6B ELAC1 TMEM191B MAB21L2 NMUR1 GNAI3 PARP16 FSD1 TNFSF10 ZKSCAN1
LDLRAD4 SMIM15 KRT17 HSPB9 IZUMO1 KCNE1 ZNF705D RGS11 ABCA9 NAXD POU3F3 GIGYF1 ABHD5 KRT222 ANKRD33 TDRD10 ACE MYEOV LYL1 CD70 ZNF441 NOX3 OR56B2 CALHM6 ZNF660-ZNF197
CPA3 MUC15 CD38 TPPP DMRTB1 PTCRA GOLGA6B IL17F NDUFS4 F2RL3 CTF1 KRT86 STX11 ALOX15B TNR FPR1 TAP1 BCL2A1 MBOAT4 PM20D2 PAX2 TSPAN16 OR56A4 RIPK3 MINDY4B
LRRC74B GPR179 NIPAL4 SLC6A18 ARCN1 OR13A1 TEX101 TSPAN19 OR2L2 ZC3H12D GGT5 SFSWAP HSPA1L GOLGA8N TFIP11 H2AZ2 ISLR A3GALT2 FUBP3 GLIPR1L2 EDN3
